# LUBIPROSTONE

Organism: Homo sapiens
Source: Enrichr library Proteomics Drug Atlas 2023
Set type: proteins whose abundance changes after treatment with a compound
Resource: https://www.nature.com/articles/s41587-022-01539-0

Up-regulated or higher (146):
- ACOX1 (acyl-CoA oxidase 1)
- AEBP2 (AE binding protein 2)
- AMD1 (adenosylmethionine decarboxylase 1)
- ANP32E (acidic nuclear phosphoprotein 32 family member E)
- ANTKMT (adenine nucleotide translocase lysine methyltransferase)
- ARID3A (AT-rich interaction domain 3A)
- ARSK (arylsulfatase family member K)
- ASPM (assembly factor for spindle microtubules)
- ASTE1 (asteroid structure-specific endonuclease 1)
- BCL9 (BCL9 transcription coactivator)
- BFAR (bifunctional apoptosis regulator)
- BUB1 (BUB1 mitotic checkpoint serine/threonine kinase)
- CADPS (calcium dependent secretion activator)
- CBLL1 (Cbl proto-oncogene like 1)
- CCDC170 (coiled-coil domain containing 170)
- CDC20 (cell division cycle 20)
- CDC25B (cell division cycle 25B)
- CDC6 (cell division cycle 6)
- CDCA7 (cell division cycle associated 7)
- CDKN3 (cyclin dependent kinase inhibitor 3)
- CENPE (centromere protein E)
- CHEK1 (checkpoint kinase 1)
- COA5 (cytochrome c oxidase assembly factor 5)
- COQ10B (coenzyme Q10B)
- CRCP (CGRP receptor component)
- CREBZF (CREB/ATF bZIP transcription factor)
- DENND5B (DENN domain containing 5B)
- DEPDC1 (DEP domain containing 1)
- DGKE (diacylglycerol kinase epsilon)
- DGKH (diacylglycerol kinase eta)
- DNAH6 (dynein axonemal heavy chain 6)
- E2F7 (E2F transcription factor 7)
- ECD (ecdysoneless cell cycle regulator)
- ENO1 (enolase 1)
- EPOP (elongin BC and polycomb repressive complex 2 associated protein)
- EXO1 (exonuclease 1)
- FABP6 (fatty acid binding protein 6)
- FAM111B (FAM111 trypsin like peptidase B)
- FAM193B (family with sequence similarity 193 member B)
- FBXO45 (F-box protein 45)
- FEM1A (fem-1 homolog A)
- G2E3 (G2/M-phase specific E3 ubiquitin protein ligase)
- GLUL (glutamate-ammonia ligase)
- HELLS (helicase, lymphoid specific)
- HIVEP1 (HIVEP zinc finger 1)
- HMGCS1 (3-hydroxy-3-methylglutaryl-CoA synthase 1)
- HNRNPA1 (heterogeneous nuclear ribonucleoprotein A1)
- HOXA7 (homeobox A7)
- HOXA9 (homeobox A9)
- HOXB7 (homeobox B7)
- HSF2 (heat shock transcription factor 2)
- HYLS1 (HYLS1 centriolar and ciliogenesis associated)
- ID1 (inhibitor of DNA binding 1)
- ITGB1BP1 (integrin subunit beta 1 binding protein 1)
- KCTD12 (potassium channel tetramerization domain containing 12)
- KDM5A (lysine demethylase 5A)
- KIF18B (kinesin family member 18B)
- KLF16 (KLF transcription factor 16)
- KLHL25 (kelch like family member 25)
- KNSTRN (kinetochore localized astrin (SPAG5) binding protein)
- KPNA2 (karyopherin subunit alpha 2)
- LCORL (ligand dependent nuclear receptor corepressor like)
- LONP2 (lon peptidase 2, peroxisomal)
- LSM1 (LSM1 homolog, mRNA degradation associated)
- MCL1 (MCL1 apoptosis regulator, BCL2 family member)
- MCM10 (minichromosome maintenance 10 replication initiation factor)
- MED12L (mediator complex subunit 12L)
- METTL18 (methyltransferase 18, RPL3 N3(tau)-histidine)
- MKX (mohawk homeobox)
- MLF1 (myeloid leukemia factor 1)
- MPHOSPH9 (M-phase phosphoprotein 9)
- MRFAP1 (Morf4 family associated protein 1)
- MRNIP (MRN complex interacting protein)
- MSMO1 (methylsterol monooxygenase 1)
- MYBL2 (MYB proto-oncogene like 2)
- NDUFA3 (NADH:ubiquinone oxidoreductase subunit A3)
- NFIC (nuclear factor I C)
- NOVA1 (NOVA alternative splicing regulator 1)
- NRIP1 (nuclear receptor interacting protein 1)
- NUFIP1 (nuclear FMR1 interacting protein 1)
- ODC1 (ornithine decarboxylase 1)
- PARP16 (poly(ADP-ribose) polymerase family member 16)
- PCLAF (PCNA clamp associated factor)
- PEX7 (peroxisomal biogenesis factor 7)
- PIAS4 (protein inhibitor of activated STAT 4)
- PIGH (phosphatidylinositol glycan anchor biosynthesis class H)
- PIGX (phosphatidylinositol glycan anchor biosynthesis class X)
- PITX1 (paired like homeodomain 1)
- PLK1 (polo like kinase 1)
- POLR1D (RNA polymerase I and III subunit D)
- POLR2K (RNA polymerase II, I and III subunit K)
- POLR3H (RNA polymerase III subunit H)
- PPME1 (protein phosphatase methylesterase 1)
- PRAME (PRAME nuclear receptor transcriptional regulator)
- PRKCH (protein kinase C eta)
- PROSER3 (proline and serine rich 3)
- PTP4A2 (protein tyrosine phosphatase 4A2)
- PTPRU (protein tyrosine phosphatase receptor type U)
- RAD51 (RAD51 recombinase)
- RBIS (ribosomal biogenesis factor)
- REX1BD (required for excision 1-B domain containing)
- RFLNB (refilin B)
- RFWD3 (ring finger and WD repeat domain 3)
- RGN (regucalcin)
- RHOBTB3 (Rho related BTB domain containing 3)
- RND3 (Rho family GTPase 3)
- RNF220 (ring finger protein 220)
- RPL26 (ribosomal protein L26)
- SFT2D3 (SFT2 domain containing 3)
- SHQ1 (SHQ1, H/ACA ribonucleoprotein assembly factor)
- SIVA1 (SIVA1 apoptosis inducing factor)
- SKP2 (S-phase kinase associated protein 2)
- SLC9A1 (solute carrier family 9 member A1)
- SNX17 (sorting nexin 17)
- SP100 (SP100 nuclear body protein)
- SPINDOC (spindlin interactor and repressor of chromatin binding)
- STX1A (syntaxin 1A)
- SUV39H1 (SUV39H1 histone lysine methyltransferase)
- SYTL3 (synaptotagmin like 3)
- TBC1D30 (TBC1 domain family member 30)
- TCF3 (transcription factor 3)
- TCHP (trichoplein keratin filament binding)
- TEDC1 (tubulin epsilon and delta complex 1)
- TEX15 (testis expressed 15, meiosis and synapsis associated)
- THAP4 (THAP domain containing 4)
- TICAM1 (TIR domain containing adaptor molecule 1)
- TINF2 (TERF1 interacting nuclear factor 2)
- TMEM131L (transmembrane 131 like)
- TNRC6A (trinucleotide repeat containing adaptor 6A)
- TOMM22 (translocase of outer mitochondrial membrane 22)
- TSR2 (TSR2 ribosome maturation factor)
- TTK (TTK protein kinase)
- TTN (titin)
- TTPA (alpha tocopherol transfer protein)
- TYMS (thymidylate synthetase)
- UBE2C (ubiquitin conjugating enzyme E2 C)
- UCK1 (uridine-cytidine kinase 1)
- UCK2 (uridine-cytidine kinase 2)
- XRCC3 (X-ray repair cross complementing 3)
- ZBED1 (zinc finger BED-type containing 1)
- ZBTB44 (zinc finger and BTB domain containing 44)
- ZMYND19 (zinc finger MYND-type containing 19)
- ZNF124 (zinc finger protein 124)
- ZNF627 (zinc finger protein 627)
- ZNF724 (zinc finger protein 724)
- ZRANB1 (zinc finger RANBP2-type containing 1)

Down-regulated or lower (146):
- ADCY10 (adenylate cyclase 10)
- ADGRG1 (adhesion G protein-coupled receptor G1)
- AGPAT4 (1-acylglycerol-3-phosphate O-acyltransferase 4)
- AKNA (AT-hook transcription factor)
- AP3D1 (adaptor related protein complex 3 subunit delta 1)
- ARL4C (ARF like GTPase 4C)
- ATG2A (autophagy related 2A)
- ATP9A (ATPase phospholipid transporting 9A)
- AURKAIP1 (aurora kinase A interacting protein 1)
- B3GNT3 (UDP-GlcNAc:betaGal beta-1,3-N-acetylglucosaminyltransferase 3)
- BLOC1S1 (biogenesis of lysosomal organelles complex 1 subunit 1)
- BRD10 (bromodomain containing 10)
- CAMKK2 (calcium/calmodulin dependent protein kinase kinase 2)
- CBR1 (carbonyl reductase 1)
- CCDC71L (coiled-coil domain containing 71 like)
- CD55 (CD55 molecule (Cromer blood group))
- CDA (cytidine deaminase)
- CDKN1B (cyclin dependent kinase inhibitor 1B)
- CELSR1 (cadherin EGF LAG seven-pass G-type receptor 1)
- CMPK2 (cytidine/uridine monophosphate kinase 2)
- COL13A1 (collagen type XIII alpha 1 chain)
- COL14A1 (collagen type XIV alpha 1 chain)
- CPLANE1 (ciliogenesis and planar polarity effector complex subunit 1)
- CTDNEP1 (CTD nuclear envelope phosphatase 1)
- CTSL (cathepsin L)
- CTTNBP2 (cortactin binding protein 2)
- CUL9 (cullin 9)
- DOP1A (DOP1 leucine zipper like protein A)
- DUSP4 (dual specificity phosphatase 4)
- EIF5B (eukaryotic translation initiation factor 5B)
- ELL2 (elongation factor for RNA polymerase II 2)
- ENPP5 (ectonucleotide pyrophosphatase/phosphodiesterase family member 5)
- ERRFI1 (ERBB receptor feedback inhibitor 1)
- F2 (coagulation factor II, thrombin)
- F5 (coagulation factor V)
- FGB (fibrinogen beta chain)
- FGF2 (fibroblast growth factor 2)
- FHIT (fragile histidine triad diadenosine triphosphatase)
- FMNL1 (formin like 1)
- GDF15 (growth differentiation factor 15)
- GLRX (glutaredoxin)
- GPAT3 (glycerol-3-phosphate acyltransferase 3)
- GPATCH4 (G-patch domain containing 4 (gene/pseudogene))
- GPATCH8 (G-patch domain containing 8)
- H1-0 (H1.0 linker histone)
- H1-2 (H1.2 linker histone, cluster member)
- H1-3 (H1.3 linker histone, cluster member)
- H1-4 (H1.4 linker histone, cluster member)
- H1-5 (H1.5 linker histone, cluster member)
- HECA (HECA ribonucleoprotein granule regulator)
- HMGA1 (high mobility group AT-hook 1)
- HMGA2 (high mobility group AT-hook 2)
- HMGN1 (high mobility group nucleosome binding domain 1)
- HMGN4 (high mobility group nucleosomal binding domain 4)
- HPSE (heparanase)
- IGFBP5 (insulin like growth factor binding protein 5)
- ITPR2 (inositol 1,4,5-trisphosphate receptor type 2)
- ITPRIP (inositol 1,4,5-trisphosphate receptor interacting protein)
- JUN (Jun proto-oncogene, AP-1 transcription factor subunit)
- KDM5B (lysine demethylase 5B)
- KDM6B (lysine demethylase 6B)
- KMT2B (lysine methyltransferase 2B)
- KNOP1 (lysine rich nucleolar protein 1)
- KSR2 (kinase suppressor of ras 2)
- LAMB3 (laminin subunit beta 3)
- LAMC2 (laminin subunit gamma 2)
- LOXL2 (lysyl oxidase like 2)
- MAN2A2 (mannosidase alpha class 2A member 2)
- MCF2L (MCF.2 cell line derived transforming sequence like)
- MDK (midkine)
- MIMS1 (mitochondrial inner membrane structural 1)
- MOCS2 (molybdenum cofactor synthesis 2)
- MRPL35 (mitochondrial ribosomal protein L35)
- MSRB2 (methionine sulfoxide reductase B2)
- MTDH (metadherin)
- MXRA7 (matrix remodeling associated 7)
- NCAM1 (neural cell adhesion molecule 1)
- NDRG1 (N-myc downstream regulated 1)
- NKAP (NFKB activating protein)
- NR1D2 (nuclear receptor subfamily 1 group D member 2)
- NRP1 (neuropilin 1)
- NUDT6 (nudix hydrolase 6)
- P4HA1 (prolyl 4-hydroxylase subunit alpha 1)
- PCBD1 (pterin-4 alpha-carbinolamine dehydratase 1)
- PDE2A (phosphodiesterase 2A)
- PLAU (plasminogen activator, urokinase)
- PLAUR (plasminogen activator, urokinase receptor)
- PLIN2 (perilipin 2)
- PPARD (peroxisome proliferator activated receptor delta)
- PPP1R15A (protein phosphatase 1 regulatory subunit 15A)
- PRG4 (proteoglycan 4)
- PRP4K (pre-mRNA processing factor kinase PRP4K)
- PRR36 (proline rich 36)
- PTK2B (protein tyrosine kinase 2 beta)
- PXN (paxillin)
- PYGM (glycogen phosphorylase, muscle associated)
- R3HDM4 (R3H domain containing 4)
- RBBP6 (RB binding protein 6, ubiquitin ligase)
- RBMX2 (RNA binding motif protein X-linked 2)
- RNASE4 (ribonuclease A family member 4)
- RPL18 (ribosomal protein L18)
- RPL19 (ribosomal protein L19)
- RPL37 (ribosomal protein L37)
- RPL6 (ribosomal protein L6)
- RRBP1 (ribosome binding protein 1)
- RWDD2A (RWD domain containing 2A)
- S100PBP (S100P binding protein)
- SDHAF4 (succinate dehydrogenase complex assembly factor 4)
- SEMA3B (semaphorin 3B)
- SEMG2 (semenogelin 2)
- SERPINB1 (serpin family B member 1)
- SERPINB8 (serpin family B member 8)
- SERPINE1 (serpin family E member 1)
- SESN2 (sestrin 2)
- SHANK2 (SH3 and multiple ankyrin repeat domains 2)
- SLC41A3 (solute carrier family 41 member 3)
- SLC44A2 (solute carrier family 44 member 2 (CTL2 blood group))
- SLC67A1 (solute carrier family 67 member 1)
- SLFN5 (schlafen family member 5)
- SRRM1 (serine and arginine repetitive matrix 1)
- STARD3NL (STARD3 N-terminal like)
- TACSTD2 (tumor associated calcium signal transducer 2)
- TCOF1 (treacle ribosome biogenesis factor 1)
- TET1 (tet methylcytosine dioxygenase 1)
- TLCD4 (TLC domain containing 4)
- TMBIM6 (transmembrane BAX inhibitor motif containing 6)
- TMEM106B (transmembrane protein 106B)
- TMEM179B (transmembrane protein 179B)
- TMEM263 (transmembrane protein 263)
- TMEM87B (transmembrane protein 87B)
- TNFRSF12A (TNF receptor superfamily member 12A)
- TOMM40L (translocase of outer mitochondrial membrane 40 like)
- TP53 (tumor protein p53)
- UQCR10 (ubiquinol-cytochrome c reductase, complex III subunit X)
- VEZT (vezatin, adherens junctions transmembrane protein)
- VGF (VGF nerve growth factor inducible)
- ZBTB20 (zinc finger and BTB domain containing 20)
- ZBTB4 (zinc finger and BTB domain containing 4)
- ZC3H10 (zinc finger CCCH-type containing 10)
- ZCCHC17 (zinc finger CCHC-type containing 17)
- ZFP90 (ZFP90 zinc finger protein)
- ZNF264 (zinc finger protein 264)
- ZNF532 (zinc finger protein 532)
- ZNF691 (zinc finger protein 691)
- ZNF76 (zinc finger protein 76)
- ZNF768 (zinc finger protein 768)
